LJP005 A549 24H-dasatinib-0.37
Homo sapiens, Enrichr library LINCS L1000 Chem Pert

Set type: genes differentially expressed after treatment with a drug or compound
Resource: https://clue.io/

Up-regulated or higher (100):
ABHD2 ABLIM1 ACSM3 ADGRE5 AKR1C1 AKR1C2 AKR1C3 ALCAM ALDH3A1 ANO1 APOD APOH AREG AZGP1 BTG1 C4BPA CA12 CALCA CAST CBLB CCP110 CD24 CES1 CLGN CPD
CPS1 CRIP1 CTSA CTSD CYBA DEFB1 DEPTOR EMP2 EPHX1 ERBB2 FCGBP FGA FGB FGG FGL1 GALNT7 GATM GLUL GPX2 GPX3 GSN HGD HK1 IGFBP4 INSR
KRT14 KRT5 KRT7 KRT8 LEPR LGALS3BP LSR MLPH MTUS1 MUC5AC NQO1 NTS P4HB P4HTM PBX1 PDE8B PDXDC1 PIK3C2B PLAAT3 PLPP2 PROM1 PROS1 PSD3 PTGS2 RAP1GAP
RARRES1 RNASE4 RRAGD SELENBP1 SFRP1 SLC12A2 SLC27A2 SLPI SPDEF SPINT2 TACSTD2 TCN1 TECR TENT5A TESC TF TFF1 TFF3 TFPI TGFBR3 TM4SF4 TPPP3 TTC39A UGDH XBP1

Down-regulated or lower (80):
ACP5, ACTA2, ACTG2, ADAMDEC1, AMD1, ANKRD49, ASNS, BAG2, C1QTNF3, C6orf62, CASP8, CAV1, CCDC86, CCL2, CCL5, CCN1, CCND2, CD52, CD8A, CD99, CDC42EP3, CDH11, CDH2, CHAC1, CKLF,
COL3A1, CSTA, CTNNAL1, CXCL10, CXCL13, DCN, DKK3, DRAM1, EFEMP1, ENC1, EPHB2, FOSL1, GLS, GZMA, HOPX, IFITM1, IGF2BP3, IL13RA2, IL1A, IL32, INHBA, ITGAE, KMO, LRRC17, LYPD1,
MED28, MMP9, P2RX5, PHLDA1, PHLDA2, PLAT, PRKD3, PRMT1, PSAT1, PSPH, RASGRP1, RRAS2, RUBCNL, S100A2, SATB1, SDC2, SERPINE1, SLC16A3, SLC35F2, SOCS1, SPARC, TAF1D, TAGLN, TMEM158, TPM1,
TRBC1, USP6NL, WNT5A, WT1, ZBED2
